Organism: Homo sapiens
Source: Harmonizome dataset CMAP Signatures of Differentially Expressed Genes for Small Molecules
Set type: small molecule perturbation
Association: gene-small molecule associations by differential expression of gene following small molecule perturbation
Measurement: gene expression by microarray

Increased expression (100):
SH3BP1, SOX4, CNIH3, CHRNB1, HLA-DOA, KCNK10, FRMD1, BCL3, ERBB4, BRF1, SSX3, AGGF1, KRT24, RDH5, WWC1, SAMD4A, FGD1, HOXD1, ZNF668, NUDT18, CES3, WDR55, SHANK2, TACR1, TMPRSS3,
ARHGEF38, GM2A, B9D2, SKAP1, CDC42BPA, AMPH, KIR2DL5A, TSKU, CLEC3B, PELO, SLIT3, FBXO31, CYP2W1, WTAP, C22orf46P, DNAI7, ANP32CP, CD59, OPTN, CYP3A43, COL10A1, PDZD2, TTC38, SIGLEC8, KPNA5,
CACNG1, RAB6B, GNAO1, SORBS1, F7, SETBP1, ANGEL2, CCDC71, POFUT1, RXRB, P2RY1, KLHL3, C4BPA, FGL1, GAP43, TRPC2, C1QTNF3, TSKS, NFIB, BTRC, LRP6, RUNDC3A, THSD7A, FLOT1, GRM1,
CBFA2T2, MLH3, MYL11, TUBG2, CD6, HAMP, GAD2, KYNU, GRTP1, CDH11, TRIM10, SUGP1, PDE4DIP, PNOC, MEP1B, ABTB2, TBX10, PER3, KCNE5, ADARB1, AKT2, SSPN, FGFR1, SV2B, DYRK1A

Decreased expression (98):
APOBEC1 ARFGAP1 BIK BIRC3 BSPRY CBR3 CBX8 CCDC106 CD82 CLCF1 COLQ CORT CRABP2 CRMP1 CTAGE9 CYBRD1 DDX31 DGCR11 DNAJC1 DNM3 EEF2KMT EYA3 GABPA GABRR2 GIT1
GK3 GUSBP3 H1-6 H2AC14 H2AC17 H3C8 HDAC7 HIRA IL1RAPL2 KCNS1 KIAA0319L KLHL26 KPTN LHFPL6 LOC100287590 LRCH1 LSM14B MAP3K2 MBOAT2 METRN MOCS3 MTNAP1 MXD3 N4BP2L2-IT2 NEAT1
NECTIN2 NOCT OAS3 OLR1 OMG P2RX5 PDE12 PDGFD PGAP4 PIM2 POLL POM121 PORCN RAB33B RHOH RPAP2 RPL13P5 RRAS SCUBE3 SERPINE2 SGTA SH2D4A SLC22A14 SLC39A1 SLC41A3
SPATA2L ST8SIA4 STAG3L1 SULT1B1 TAS2R10 TBXAS1 TEX15 TFAP4 TMEM120B TMEM209 TNS2 TRIM25 TRIM68 TSPAN13 TSPOAP1 WDR4 YY2 ZBTB22 ZFP37 ZNF276 ZNF324 ZNF493 ZNF552

Gene set: cyclopentolate-6132
